Organism: Homo sapiens
Source: Enrichr library LINCS L1000 Chem Pert
Set type: genes differentially expressed after treatment with a drug or compound
Resource: https://clue.io/

Up-regulated or higher (48):
TNS1 SYBU MINDY1 ASNS AOC1 SELENBP1 DLK1 IGKC OLFML2A IFI27 RETREG1 IGLL3P CFB GCH1 IFITM1 IGHM IGLV2-23 THBS4 IGLJ3 CELF2 SNHG32 SH3BP4 PHGDH HNMT JCHAIN
MYLIP POLR1D PRKAR2B MBOAT2 FYN GUSBP11 CXCL13 TMEM176B IGHD TMEM176A MME DICER1 DDIT4 TFF3 MBP GPX1 CPVL SELENOP ECHDC3 TSKU WASHC4 PLAAT4 GLUL

Down-regulated or lower (30):
AMIGO2 BEX1 CCL2 CCN1 CSGALNACT1 CST6 CXCL5 DKK1 EGR1 ELANE ERAP2 FOS GLIPR1 HBB KRT17 KRT23 KYNU MGP MMP7 MYBL1 NPY1R QPCT RHOBTB3 RND3 SEMA3C
SMNDC1 SPP1 TBC1D1 TCERG1 WNT5A

Set: LJP005 SKBR3 24H-erlotinib-3.33
